Organism: Homo sapiens
Source: Enrichr library LINCS L1000 Chem Pert Consensus Sigs
Set type: genes differentially expressed after treatment with a drug or compound
Resource: https://maayanlab.cloud/sigcom-lincs/#/Download

Up-regulated or higher (241):
PCP4 CHRDL1 ADAMTSL3 RDH11 PRUNE2 S100A7 HOXB2 GIMAP4 LY6D P2RY14 GPM6B MOAP1 C1R MREG RBBP8 ZNF302 NCOA2 COG2 BNC2 LUM HPGD WASHC4 KDM5D ARG2 SPINK2
CDO1 TRAPPC3 CD99 NME4 FAXDC2 DLD A2M CDC42EP3 EXPH5 VPS45 CADPS2 COG7 TNFSF10 DPYD CFB TARP IFRD2 BCHE ASS1 FERMT2 GSAP TAGLN MS4A6A NDFIP1 RASA4
HOPX SLC2A10 GPER1 LSM5 NR2F2 TACSTD2 RPS4Y1 PIPOX COBLL1 SNX10 SUN1 ERLIN2 SCNN1A ID4 SAMD4A KRT1 NEFH WDR6 TIMM9 LYRM4 MAOB LIPA SMPDL3A LDB2 RNF130
ESRP1 EIF5A TM7SF2 CASP2 LOXL1 SULT1A1 NRCAM PLEKHA5 ALDH1A1 ZNF277 ABAT ST3GAL5 SYT1 PRELP NPY IFIT5 CTSH ALG6 CCDC86 NR3C1 POP5 RASGRP1 PAK1IP1 KDR SFN
NELL2 RARRES2 CTSK CYBB ESD CASP10 TRIP6 DMXL1 SPINK5 EPS8 ASPN LPP SYT17 GNPTAB HLA-DQA1 ST6GAL1 MYH10 VSNL1 TMEM35A FAM8A1 SLC47A1 TNS1 CPE RBKS SOBP
RAMP1 SC5D SERPINF1 MSMB ZKSCAN1 STMN2 DNTT SIDT2 MAGI2 CPM DPYSL3 TRAF5 HSD17B6 SORD AHNAK TMPRSS2 KCND3 SERINC5 COPS7A AMD1 CDS1 PHGDH ACACA TOX PRKDC
KCNN2 FBLN1 CASD1 OLFM1 KLK3 NCAM1 MAFB PKIG AMT TMT1A TBC1D16 FOXC1 SNAP25 BEX4 COL3A1 MDFIC ABCG2 NELL1 ACSF2 CXCL14 CNN1 C1S R3HDM2 MAOA USP7
LTBP1 PTN SPON1 TCEAL4 AHNAK2 AQP3 YBX3 GREB1 ARHGEF9 RIPOR2 EFR3A PAN2 MPPED2 AP3M2 VWA5A SLC15A2 LMOD1 TSPYL5 KLK2 NEFM WFS1 FGF9 BBS1 SIRAL2 ZNF512B
NUPR1 ACAD8 NEMP1 TSPAN31 PRKAR2B NPY1R ACP2 NMU ERBB2 SPAG16 SPRR1B NRN1 CPVL CD302 SCN3A DCN USP18 MMP13 PRKD3 IQGAP2 TCTA ZIC1 UBL3 NPC2 SPARC
SELENOP CFDP1 MPZL2 CAP2 PPL SV2B ALDH5A1 ATP2B4 RGS4 MAN1C1 TSPAN7 TFPI GPNMB SPARCL1 MED13L TMEM106B

Down-regulated or lower (244):
CARD10 PMP22 PLEKHM1 ID2 CST2 MS4A3 MMD CXCL8 TENT5A FSTL3 TM4SF1 APOD UGT2B28 CDKN2C PDK4 MAP4K4 PKM SCGB1D2 MAGEA3 YY1AP1 RRM2 PHLDA1 SIK1 PRTN3 MAP7
SERPINE2 SLC12A2 SLC31A2 ARNT2 RUNX3 PROCR ANXA13 UCK2 FOSB NR4A1 IL7R HMG20B BIRC3 MGAM IL32 CPB1 HILPDA PLCB4 EGR1 KRT81 MAP7D1 KRT7 SHB CA3 ANXA3
EIF5 PADI2 P3H1 CCNF GABRE GAB2 BICC1 ROBO1 NFKB1 SERPINB2 CCNB1 CXCL3 CTSG CDC123 P3H2 TFF1 GLA P4HB CLU ALCAM QSOX1 AKR1C3 ID1 NRG1 CTSC
ANPEP GALC STAR TNNI1 CST1 SDC4 TOB1 LIF JMJD6 CKM STC1 YWHAQ LRPAP1 MT1H PTHLH AMPD1 CNOT4 PPARG TMED3 CXCL11 APMAP RELB TCP1 LGALS4 JCHAIN
TYMS MAGEA6 MRC2 CNPY3 EGLN1 NCALD IL11 DKK1 TTN MMP1 MAGEA4 MAGEA1 TKTL1 SCGB2A2 MT1X ODC1 BMP2 CEP170 ANXA5 PAGE1 ITPRID2 HSPA6 MAPRE1 POPDC3 HCCS
STX1A PLPP2 NTS RASSF2 RFTN1 E2F2 GATA6 AXL EHD1 PRAME LY75 PAPSS1 EPHA2 CDC42 KPNA2 IL6 CD70 CA2 SLC35A2 LMCD1 SRGN PLIN3 YTHDF1 SFRP1 GNG11
RRAD CXCL1 PRPS2 ELANE HPCAL1 TIMM17B MAGEA12 TGFA AREG CXCL2 MAPKAPK3 RPS6KA1 SNRPB CKS2 FNDC3B KCNN4 CDA CYBRD1 PPIB MT1HL1 RRP12 TCL1A S100A3 MYH2 SOX9
MMP19 NET1 JAG1 GPR65 WIPI1 MMP3 HGF CXCL5 TYMP NDRG1 MAMLD1 HBEGF TSC22D1 PHLDA2 PFKFB3 BCAR3 TFF3 MBNL2 OGFRL1 CDR2L EREG PDGFC SCGB2A1 NR4A2 TF
VEGFC CDKN1A EEF1A2 HK2 SH3GLB1 MT2A TNNI2 CD40 TCN1 CXCL10 TFPI2 IGFBP3 IVNS1ABP PRG2 ANGPTL4 PIP KRT23 PCNA SSX1 COL9A3 CALML5 CHSY1 SMOX MANF PLEK2
PLIN2 PLAUR CLNS1A AZU1 MYL2 MYBPC2 UAP1 CCR7 MYRF EXOSC4 INHBA PTGS2 FEZ1 CSRP3 SPHK1 JUNB PDGFA GEM ENO3

Set: Drotaverine
